# Lumateperone (tosylate)_J82

Organism: Homo sapiens
Source: Harmonizome dataset Tahoe Therapeutics Tahoe 100M Perturbation Atlas
Set type: drug perturbation
Association: gene-drug perturbation associations by differential expression of gene following drug perturbation
Measurement: gene expression by RNA-seq

Lumateperone (tosylate) perturbation in J82 cell line (Tahoe Therapeutics)

Increased expression (100):
HSP90AA1, POTEF, NAV2, ABL2, CENPF, DCBLD2, ERBIN, NEDD4L, HSP90AB1, EXT1, ZNF841, PRELID2, LDHA, CALD1, VCL, INTS6, HNRNPA2B1, WWOX, ZSWIM6, SMAD3, SMC4, UACA, DST, PLOD2, TLE4,
TOP2A, PICALM, STAT1, PCLO, MBNL1, PLSCR1, LPP, KLF7, MYH9, PDLIM5, SETX, FHIT, GLIPR1, SYNE2, NUCKS1, MSN, BCAR3, ACTN1, SH3RF1, PLK2, CRIM1, ATXN1, HSPD1, PARP14, MAP4K4,
C6orf62, CORO1C, FHL2, SLIT2, KPNA4, SON, ANO6, HSPH1, NEK7, SPOCK1, ACTN4, MYOF, RIGI, RRM2, ETS1, APLP2, TPX2, MACF1, LAMC1, ITGA3, EIF2AK2, ASPM, ITPR2, PSMD2, SET,
UTRN, SMC1A, SAMD9, ZC3HAV1, FLNA, VEGFC, SCFD1, SRRM2, DDX5, ASPH, PTPN1, EIF4G2, TLN1, CAPZB, MYL6, HIVEP2, STARD13, HUWE1, KLF12, CALM1, NRIP1, SFPQ, PODXL, SPIDR, AP2M1

Decreased expression (100):
- FN1 (fibronectin 1)
- GAPDH (glyceraldehyde-3-phosphate dehydrogenase)
- IGFBP3 (insulin like growth factor binding protein 3)
- HLA-B (major histocompatibility complex, class I, B)
- ABI3BP (ABI family member 3 binding protein)
- NALF1 (NALCN channel auxiliary factor 1)
- PHACTR1 (phosphatase and actin regulator 1)
- SLC12A8 (solute carrier family 12 member 8)
- HSP90B1 (heat shock protein 90 beta family member 1)
- UGCG (UDP-glucose ceramide glucosyltransferase)
- NDRG1 (N-myc downstream regulated 1)
- ATP13A3 (ATPase 13A3)
- NAMPT (nicotinamide phosphoribosyltransferase)
- FTL (ferritin light chain)
- HSPA5 (heat shock protein family A (Hsp70) member 5)
- DLG1 (discs large MAGUK scaffold protein 1)
- SOD2 (superoxide dismutase 2)
- MT2A (metallothionein 2A)
- RPS6 (ribosomal protein S6)
- PTMA (prothymosin alpha)
- SIPA1L3 (signal induced proliferation associated 1 like 3)
- AHNAK (AHNAK nucleoprotein)
- DTNA (dystrobrevin alpha)
- CXCL8 (C-X-C motif chemokine ligand 8)
- RPL35A (ribosomal protein L35a)
- OSMR (oncostatin M receptor)
- IGFBP5 (insulin like growth factor binding protein 5)
- TPT1 (tumor protein, translationally-controlled 1)
- CCBE1 (collagen and calcium binding EGF domains 1)
- DEK (DEK proto-oncogene)
- PDIA3 (protein disulfide isomerase family A member 3)
- PABPC1 (poly(A) binding protein cytoplasmic 1)
- CANX (calnexin)
- P4HB (prolyl 4-hydroxylase subunit beta)
- EIF1 (eukaryotic translation initiation factor 1)
- RPL37 (ribosomal protein L37)
- TMSB4X (thymosin beta 4 X-linked)
- GLIS3 (GLIS family zinc finger 3)
- RPLP2 (ribosomal protein lateral stalk subunit P2)
- SMURF2 (SMAD specific E3 ubiquitin protein ligase 2)
- B4GALT5 (beta-1,4-galactosyltransferase 5)
- MMP12 (matrix metallopeptidase 12)
- PKM (pyruvate kinase M1/2)
- CAVIN1 (caveolae associated protein 1)
- FTH1 (ferritin heavy chain 1)
- NUP58 (nucleoporin 58)
- RPS13 (ribosomal protein S13)
- RPLP1 (ribosomal protein lateral stalk subunit P1)
- SCD (stearoyl-CoA desaturase)
- MAP4 (microtubule associated protein 4)
- FOXP1 (forkhead box P1)
- GOLGA4 (golgin A4)
- KPNB1 (karyopherin subunit beta 1)
- CCND1 (cyclin D1)
- TMEM165 (transmembrane protein 165)
- S100A6 (S100 calcium binding protein A6)
- RPS8 (ribosomal protein S8)
- POSTN (periostin)
- HLA-E (major histocompatibility complex, class I, E)
- GNAS (GNAS complex locus)
- PACS1 (phosphofurin acidic cluster sorting protein 1)
- TNFAIP3 (TNF alpha induced protein 3)
- SLC25A37 (solute carrier family 25 member 37)
- MAP1LC3B (microtubule associated protein 1 light chain 3 beta)
- PTBP3 (polypyrimidine tract binding protein 3)
- SULF1 (sulfatase 1)
- RIOK3 (RIO kinase 3)
- AFAP1 (actin filament associated protein 1)
- RAI14 (retinoic acid induced 14)
- ZMYND8 (zinc finger MYND-type containing 8)
- KMT2C (lysine methyltransferase 2C)
- ZFR (zinc finger RNA binding protein)
- PLCB4 (phospholipase C beta 4)
- ANXA2 (annexin A2)
- RPS20 (ribosomal protein S20)
- NPEPPS (aminopeptidase puromycin sensitive)
- P4HA1 (prolyl 4-hydroxylase subunit alpha 1)
- S100A10 (S100 calcium binding protein A10)
- RHOA (ras homolog family member A)
- HLA-A (major histocompatibility complex, class I, A)
- ACTG1 (actin gamma 1)
- WSB1 (WD repeat and SOCS box containing 1)
- CUX1 (cut like homeobox 1)
- PDE10A (phosphodiesterase 10A)
- RPS24 (ribosomal protein S24)
- SBF2 (SET binding factor 2)
- ZNF804A (zinc finger protein 804A)
- RBMS3 (RNA binding motif single stranded interacting protein 3)
- AKAP12 (A-kinase anchoring protein 12)
- ASH1L (ASH1 like histone lysine methyltransferase)
- LCORL (ligand dependent nuclear receptor corepressor like)
- FLNB (filamin B)
- RPL26 (ribosomal protein L26)
- COL5A2 (collagen type V alpha 2 chain)
- ERO1A (endoplasmic reticulum oxidoreductase 1 alpha)
- RLF (RLF zinc finger)
- PTX3 (pentraxin 3)
- RPL7A (ribosomal protein L7a)
- CTSD (cathepsin D)
- RPL34 (ribosomal protein L34)
